# Affecting Factors Stromal Endometriosis GSE87809 1

Organism: Homo sapiens
Source: Enrichr library RNAseq Automatic GEO Signatures Human
Set type: genes differentially expressed between conditions of a GEO RNA-seq study

Up-regulated or higher (250):
ANKRD29, CIMAP3, METTL24, ADPRH, COBLL1, ZNF219, NRK, HMCN1, TPD52L1, SYNPO, FCHO1, GAREM1, TSKU, RETREG1, MN1, NNMT, DTX4, ANGPTL1, ROR2, MBP, DSG2, TGFB3, SESN3, CSTA, ABAT,
MGST2, CCL26, GMPR, SERPING1, COL4A4, KLHDC8A, CSGALNACT1, TTLL12, FAM110C, CABLES1, RAPGEF4, SIRPA, OTUD1, GATA4, PRR15, TGFBI, DPP4, PCDHA12, FAM162A, AP1S3, AQP11, NFIX, PRUNE2, LY96, DLGAP1,
CPVL, EXPH5, PLN, PGM1, FAM13C, KIAA1671, NFIB, ENPP4, ABCA6, NR5A1, BDNF, BATF3, SCAND3, BHLHE40, SHROOM2, PCYT1B, MATCAP2, TNFRSF8, SLC44A5, COL4A3, SLC2A9, VCAN, KIAA0319L, KCNK6, MAGEE1,
HOXC8, BEND7, RCAN2, DENND2D, CCDC110, NTRK2, STAR, ZNF391, B4GALT5, CPPED1, CHN2, AKR1C1, ALKAL2, PCOLCE2, MYZAP, AGTPBP1, ITPR1, VWA5A, TNFRSF1A, DOK5, PTGIS, GATA6, SH3GL3, HOXC6, MIR1915HG,
MSC, AL034550.1, RASSF5, TBX18, CFAP91, LACC1, SOBP, TSPAN2, CD200, ATP13A3, FGD6, WNT2B, ALDH1B1, PTK2B, INSIG2, ROR1, PTPRH, MXI1, CDH5, SIPA1L1, PTGS2, HHEX, GCH1, DRC9, FLI1,
KCTD16, TTC3P1, C11orf52, SPRR2F, CALB2, TGFBR1, DHRS3, DAPK1, GSR, SLC22A23, MACROD2, NDRG2, TSC22D1, NHSL3, HOXC5, SLC31A2, PRKAA2, SVIL, ARHGEF3, TLR1, C1S, TAMALIN, LIMK2, ARHGEF37, SLC12A8,
STOX2, MAPK8IP2, IL6, RP11-61L23.2, HIF1A, MAP3K8, GLS, PDK1, IRF8, CMKLR2, TMEM215, EDIL3, ADAMTS15, AKR1C2, SUSD1, PRKCH, SPTBN1, CDK18, CLDN11, SFRP4, SNTA1, CHGB, GPR143, NRP2, PIEZO2,
TSLP, MIF, PDLIM3, INPP5D, CFH, SCG2, CXCL2, PGK1, DAW1, AK4, CARMIL1, TNIK, SOD2, TIMM8AP1, CYSTM1, EDA, PTX3, DEPTOR, HOXC4, TRPA1, ENPP2, IFI27, CYP1B1, VEGFA, ITGB8,
HAS3, TSHZ3, PDE4DIP, BAMBI, HIPK2, CGREF1, VLDLR, ADA2, RDH10, NSG1, C1orf226, PCBP3, MAGI1, RETSAT, ENC1, CHST15, PKDCC, PLA2G4A, ARRDC4, SLC41A2, SIGLEC16, EFEMP1, C3, KIAA1217, PROM1,
CELF2, APLN, LYNX1, HEG1, EVI5, PNMA2, B3GNT2, ATP6AP1L, HEPH, FNDC4, PPP4R4, NDP, BST1, SLC37A1, PKP2, SYTL2, VSIR, RGS5, BCL3, ATP11A, KCNN4, SEL1L3, SNCG, FAM153B, CMAHP

Down-regulated or lower (250):
AASS, ADAMTS1, ADAMTS19, ADAT1, ADGRB3, AEBP1, AKAP12, ANKRD28, ANKRD35, APOLD1, APPL2, ARHGAP4, ARHGEF17, ARK2N, AXL, AZIN1, BCL7C, C12orf75, C8orf34, CACNB3, CADM1, CBL, CBLN2, CCDC14, CCDC150,
CCDC88A, CDH24, CDK19, CDK2AP1, CDKN1B, CDYL2, CEND1, CEP295NL, CHML, CHPT1, CHRM2, CKB, CNNM1, COL6A3, COL7A1, CORO1C, CPED1, CPSF2, CRACD, CRISPLD2, CTSC, CXXC5, DCHS1, DCSTAMP, DIRC3,
DLC1, DNAJC6, DOCK2, DPT, DR1, DSEL, DYNLT5, ECM1, EFNB2, EFS, EHBP1, ELK4, EML1, EPCAM, EPHA6, ETS2, F10, FAM162B, FAM169A, FAM217B, FARP1, FAT1, FAT4, FH, FLT1,
FMN1, FMN2, FNDC3A, FOXD2, FOXE3, FOXL2, FRMD6, FUT8, GABRA3, GATA2, GDF11, GJC1, GK5, GLYATL2, GOLIM4, GPAA1P1, GPR183, GPRASP3, GRIA1, GRIN2A, GRK2, GUCY2C, HAND2, HOXA10, HOXD10,
HOXD9, HP1BP3, HPCAL1, HPSE2, HS3ST5, INPP4B, IRS1, ITGA6, ITGA8, ITGAE, ITPRID2, ITPRIPL1, IWS1, KBTBD6, KCNMB4, KCNS2, KIF13A, KLF17P2, KRT34, KRTAP20-2, LCLAT1, LCORL, LEF1, LIG3, LPCAT2,
LRATD1, LRIG3, LRP6, LYST, MAPK8, MASP1, MCM3AP, MITF, MMP12, MOSPD2, MTARC1, MTCL2, MYO18A, NAA16, NBPF3, NBPF8, NCKAP5, NECTIN3, NES, NF2, NFXL1, NFYA, NHERF2, NR2F2, NT5C3A,
NTMT1, NUDT2, NUMA1, OSR2, PCDH10, PCDH18, PCDH9, PCOLCE, PDE9A, PDGFC, PGR, PHLDA1, PI4KB, PKIG, PLBD1, PLCB3, PLEKHG2, PLPP5, PLXND1, PPM1F, PRDM1, PREX1, PRKCA, PRRX1, PRXL2A,
PSG11, PTAR1, PTGER4, PTMS, PTN, R3HCC1, RANBP17, RBM24, RCOR2, RNF182, ROBO2, RP1-152L7.5, RP11-673E1.3, RP2, RPS6KA6, RTL10, RTL8B, S100A4, S1PR3, SALL1, SDC1, SERTAD4BP, SH2B3, SHROOM1, SIRT1,
SLAIN2, SLC16A6, SLC2A13, SLC35F3, SLC5A3, SLC6A6, SLC8A1, SLITRK5, SMAD9, SMTN, SNAI2, SNCAIP, SOCS5, SOX13, SPIN1, STAMBPL1, STK4, STMN1, SWAP70, SYCP2, SYDE2, SYT16, TACC1, TAF9B, TBC1D4,
TBX3, TGFBRAP1, THSD7B, TICAM2, TLE4, TMEM204, TMEM26, TNFSF15, TRAM2, TRBC2, TRBV12-4, TRERF1, TRHDE, TRPC3, TSPAN4, UACA, UBASH3B, UBE2E3, XK, XPO7, ZBTB46, ZC3H7B, ZNF365, ZNF516, ZNF804A

Study: GSE87809
